Organism: Homo sapiens
Source: Harmonizome dataset Tahoe Therapeutics Tahoe 100M Perturbation Atlas
Set type: drug perturbation
Association: gene-drug perturbation associations by differential expression of gene following drug perturbation
Measurement: gene expression by RNA-seq

Increased expression (100):
RPS6, NEBL, RPL11, ATP11A, SRRM2, MKI67, IMMP2L, PABPC1, EEF2, GNPDA1, RHOA, BNIP3, GYS1, CENPF, RPL37, TAF15, PITPNC1, EIF3A, DENND1A, ATG10, HSP90AA1, VEGFA, WLS, EIF4B, HSPA8,
RPS2, ATF4, SET, CDH18, CUX1, PNN, RPL26, PRICKLE1, MLLT10, RPS18, RNASE12, UBR5, CTNNA3, BAZ1B, NGLY1, SRSF4, ENO1, ATRX, DARS1, OSBPL10, CKAP5, ZNF146, TBC1D22A, KIF5B, DDX46,
BACH2, TBC1D5, PRKDC, HNRNPC, HNRNPUL1, KDM1A, NSD2, RPAP2, DCAF7, AKAP9, TANC2, PHACTR4, SCD, PTTG1IP, ANP32E, ERC1, PRKAR1B, KMT2A, BABAM2, CEP250, P4HA1, TBC1D32, HDAC8, HSP90AB1, HSP90B1,
SMC1A, ZSWIM5, GSE1, BRCA1, SMARCA4, PRKCI, LSM14A, PCM1, RACK1, HP1BP3, VIM, RPS7, SREBF1, FER, MACF1, KPNB1, RBM6, GNB1, RBBP4, RSL1D1, SMAD9, SFSWAP, MATR3, SUGP2, ANKRD36

Decreased expression (100):
SEMA3D, STAT1, UBC, IFI6, EIF2AK2, DNAJC1, B2M, RPL23, NR4A3, RIGI, ZFP36L1, APBB2, NPAS3, SLC2A3, SLF1, ADGRG6, PTMA, NALF1, TMSB10, ZNF608, RAP1B, HSPA5, ZSWIM6, EIF4A1, CADM2,
TM9SF3, VCL, HNRNPA2B1, PARP14, ATP9A, ISG15, RPS27A, EGR1, ARL5B, DSCAM, DDX3X, PNPT1, TOP1, MCL1, WDR45B, RAB1A, ARB2A, VMP1, TENM3, TAF1D, RPL32, H1-0, RBM33, ZFAND3, MCTP1,
BLTP2, PDE4D, POLA1, OAS3, RTN4, SOX2, MARCHF6, ARID4B, HMGB1, FNDC3B, STAU1, EPC1, KDM6A, CTNNA1, YWHAZ, FOXO3, MYL12B, ZNFX1, CASK, SEPTIN7, OGA, IFRD1, KDM3A, PPP1CC, SCAF11,
ADAM17, LRBA, GJA1, ARIH1, MIB1, TUBB, PUM2, EFNA5, NUP58, ZNF217, SYAP1, PCBP2, SPAG9, JMJD1C, ANXA2, RAB7A, RPS5, QKI, STT3B, ZC3HAV1, TSC22D2, UBE2E2, EMP1, UBE2V1, NUCKS1

Gene list: Tofacitinib (citrate)_C-33 A
Tofacitinib (citrate) perturbation in C-33 A cell line (Tahoe Therapeutics)
